# Fluticasone-Propionate

Organism: Homo sapiens
Source: Enrichr library LINCS L1000 Chem Pert Consensus Sigs
Set type: genes differentially expressed after treatment with a drug or compound
Resource: https://maayanlab.cloud/sigcom-lincs/#/Download

Up-regulated or higher (246):
ABCA3, ABLIM1, ABLIM3, ACSL1, ADGRF5, ADH1B, ADIRF, AKAP1, AKAP12, ALDH1A1, ANKS1A, AOC3, AOX1, AQP3, AREG, ASPN, ATAD2, B4GALT5, BAG5, BCL6, BST2, C1QB, C2CD5, C3, C7,
CAPN1, CASP2, CAV1, CAV2, CBS, CCND3, CD163, CD302, CD36, CDC45, CEBPD, CFD, CFH, CFI, CHEK2, CHST15, CILP, CLEC3B, CNOT7, COBLL1, COL3A1, CP, CPM, CRIP1, CRISPLD2,
CRYBG1, CSTA, CTPS1, CTSH, CYB5A, CYP4B1, DCN, DCPH1, DDIT4, DDX3Y, DEPP1, DMD, DNAJA3, DNAJC15, DSCC1, DUSP1, ECHDC3, EFEMP1, EHD2, EIF1AY, EIF4G1, EMP2, F13A1, F2RL1, F3,
FADS3, FASN, FCN3, FGFR3, FGG, FHL1, FILIP1L, FKBP5, FOXO1, FOXO3, FPR1, FSTL3, GCH1, GINS1, GINS2, GLUL, GMDS, GSTA1, GTF3A, GYS1, HACD2, HBB, HERC6, HMGB3, HMGN3,
IFI27, IFI6, IFIT1, IFIT3, IFIT5, IL18, IL1R1, IL6R, IMPA2, INPP5A, IRAK3, IRS2, ITPK1, ITSN1, JADE2, KDM5D, KIAA0040, KLF6, KLF9, KRT13, KRT5, KRT6A, LAMA2, LAMA3, LAMA5,
LAMB1, LPCAT1, LPL, LY6E, LYPLA1, MAFB, MAOA, MAOB, MAP3K6, MBD2, MCL1, MMP19, MPZL2, MS4A4A, MSLN, MT1E, MT1G, MT1H, MT1HL1, MT1M, MT1X, MT2A, MTCL1, MTUS1, MUC1,
MYBL2, MYH10, NADK, NAMPT, NAT1, NETO2, NFKBIA, NID1, NNMT, NPTX2, NUP85, OSBPL1A, OSMR, PAXIP1, PCSK5, PDK4, PDLIM1, PDZD2, PER1, PHKA2, PKP2, PLAAT3, PLN, POLR2I, PPARG,
PPL, PPP1R13B, PRKAG2, PRKAR2B, PROS1, PTGER4, RBM34, RBPMS, RCAN2, RFC2, RGCC, RGS2, RGS5, RPS4Y1, S100A8, S100A9, SAP30, SCNN1A, SDC4, SELENOP, SERPINA1, SERPINE1, SERPINF1, SERPING1, SFTPA2,
SFTPB, SFTPC, SFTPD, SGK1, SH3TC1, SHMT1, SIK1, SLA, SLC19A2, SLC20A1, SLC31A2, SLC37A4, SLC39A14, SLC3A1, SMPDL3A, SORBS1, SPRY1, SQOR, SRD5A1, STAB1, STK39, STOM, SYBU, SYNE2, TACC2,
TFCP2L1, TFPI, TGFBR2, TLR2, TLR4, TMT1A, TNNC1, TNNT1, TRIM14, TRIM22, TSC22D3, TSPAN4, TXNIP, UCP2, USP13, VSIG4, VWF, WDR13, ZBTB16, ZFP36, ZW10

Down-regulated or lower (242):
GEM TRAT1 TM4SF1 AMIGO2 OLFM4 EPHB2 DNAJC6 ITGA6 ID2 LTF UBB TNFRSF11B STAT4 CTSK CCL2 GDF15 DRAP1 SPP1 SYNJ2 TGFBI NTRK2 KCNN4 REEP5 KCNJ2 DNAJB2
TFF1 TLK1 PCSK1 SLC14A1 LSP1 CEMIP GCLM CHST1 TRIB2 CD300A SATB2 APOBEC3B PTN CHAC1 MID1 PTPN22 PRKCA CXCL2 VTCN1 DOCK10 INSIG1 PROM1 ARMCX1 EVI2A SMOX
COL4A5 NCALD IL2RG EN1 NEU1 CSGALNACT1 ANXA1 TPBG BCL11A LGALS1 BAMBI GALNT3 RNF167 SERPINE2 CLDN8 TBX3 ACP5 CD200 MARCKS FBXL7 HES1 ROPN1B KLK6 NRIP3 SLAMF7
CYP1B1 CXCL1 CCN2 ELF5 AGR2 PLAT PLAU HMGCS2 FTL LCN2 TMEM158 LRRN3 LMO4 YWHAQ CXCL3 RGS3 PMP22 HAS2 MMP1 IL6 MYO10 FKBP11 VEGFC ATP8A1 KDM3A
YES1 CLDN10 SERPINI1 BASP1 FAM171A1 LEF1 LCK LY75 MMP12 ADGRG1 FMOD ITM2C GLIPR1 TLK2 GLS CAPG INSM1 RELB DLX2 EEIG1 GJA1 TUBB2A COLEC12 LIF LPXN
STC1 PAMR1 RUNX3 ABHD4 CREB3L1 CADM1 SST MSMO1 XYLT1 KIF21B MYCL TNFRSF17 DEFB4A SQSTM1 SNAP25 CD3E UCHL1 BHLHE41 CX3CR1 FZD2 SOX10 PLK2 IGSF1 FGF13 RAP1GAP
PSAT1 LXN ASXL2 CHI3L1 IFT20 AK1 IER3 EPHB3 TFF3 SNRPB FOSL1 CHST11 MAP7 CDC42EP3 CLDN4 LPAR6 CCNG1 QPCT CHI3L2 FKBP1A SRC CXCL8 RCBTB2 MIA HMOX1
JCHAIN EGR2 ARF4 RAB32 SORBS2 SCGB2A2 ITGB7 BCL2A1 MACF1 SLC7A11 PDZK1IP1 PRKACB GATM ITGA4 HSPA6 HAPLN1 DYRK3 SOX9 DSTN CD1A GALNT6 RCAN1 LY9 GRIA2 FXYD5
CD8A BEX4 ARMCX2 S100A7 TOX3 GABRP SFRP1 MMP7 IGFBP3 HLA-DQA1 PLPP2 COTL1 IPCEF1 GOLGA8H LYPD1 PTPRD FZD10 TRPV2 NTS ID4 GOLT1B CNN3 EFHD2 HSPA1A GREM1
NELL2 TNC HSPA8 FAM117A ERGIC3 WIPF1 ALDH1A2 AKR1B10 GSTP1 NR0B1 MDK ABCG2 ADAMTS5 AOC1 PLXNC1 PEA15 ATF3
